Organism: Homo sapiens
Source: Harmonizome dataset Tahoe Therapeutics Tahoe 100M Perturbation Atlas
Set type: drug perturbation
Association: gene-drug perturbation associations by differential expression of gene following drug perturbation
Measurement: gene expression by RNA-seq

Increased expression (100):
FTH1, PLOD2, SERPINE1, MT2A, IGFBP3, HSP90AA1, AKAP12, HSP90AB1, MYH9, PPP1R15A, CD44, ZNF841, EEF2, TMSB4X, ENO1, FLNB, FLNA, BASP1, PCBP2, MT1X, YBX1, UACA, GBE1, JUN, TPM3,
ADM, HIVEP2, ITGB1, SET, RPL23, LDHA, VEGFA, AHNAK, SMC1A, EIF4G2, BHLHE40, PALM2AKAP2, EGFR, NPM1, HSP90B1, ANXA1, RPL12, DNAJC5, CD59, ZFP36L1, ACTN1, HNRNPA1, RPS3, CANX, HSPD1,
SFTPA2, NEDD4L, SRRM2, ERRFI1, NAV2, MSN, CTNNA1, RACK1, LAMC1, TPI1, MYL6, DTNA, PODXL, RPL35A, ELL2, KTN1, TLN1, BNIP3, CALM1, RPL26, STC2, PDLIM5, PRRC2C, EIF4G1, ETS1,
ARRDC3, RNASE1, ATP1A4, HSPA8, EIF3A, RUNX1, TNFAIP3, CLIC1, DNAJA1, UAP1, MAP4K4, ABCA1, RAI1, HNRNPUL2, ANXA2, SYNE2, SF3B1, SLC2A3, EFNA5, RPS12, DDX39B, RPL3, MACF1, SPTBN1, RPS2

Decreased expression (100):
- HLA-B (major histocompatibility complex, class I, B)
- GAPDH (glyceraldehyde-3-phosphate dehydrogenase)
- FN1 (fibronectin 1)
- ABI3BP (ABI family member 3 binding protein)
- NALF1 (NALCN channel auxiliary factor 1)
- DLG1 (discs large MAGUK scaffold protein 1)
- EXT1 (exostosin glycosyltransferase 1)
- UGCG (UDP-glucose ceramide glucosyltransferase)
- PLCB4 (phospholipase C beta 4)
- FTL (ferritin light chain)
- DEK (DEK proto-oncogene)
- ARFGEF2 (ARF guanine nucleotide exchange factor 2)
- CCBE1 (collagen and calcium binding EGF domains 1)
- DIAPH3 (diaphanous related formin 3)
- PHACTR1 (phosphatase and actin regulator 1)
- CTSD (cathepsin D)
- ACTG1 (actin gamma 1)
- POSTN (periostin)
- KPNB1 (karyopherin subunit beta 1)
- B4GALT5 (beta-1,4-galactosyltransferase 5)
- ADAMTS6 (ADAM metallopeptidase with thrombospondin type 1 motif 6)
- TGFB2 (transforming growth factor beta 2)
- ZNF804A (zinc finger protein 804A)
- CSE1L (chromosome segregation 1 like)
- POTEF (POTE ankyrin domain family member F)
- TXNRD1 (thioredoxin reductase 1)
- GNB1 (G protein subunit beta 1)
- ANKRD10 (ankyrin repeat domain 10)
- ITCH (itchy E3 ubiquitin protein ligase)
- IARS1 (isoleucyl-tRNA synthetase 1)
- HSPA5 (heat shock protein family A (Hsp70) member 5)
- SEMA5A (semaphorin 5A)
- TUBB (tubulin beta class I)
- GOLT1B (golgi transport 1B)
- GLIS3 (GLIS family zinc finger 3)
- FNDC3B (fibronectin type III domain containing 3B)
- CLTC (clathrin heavy chain)
- IL6ST (interleukin 6 cytokine family signal transducer)
- CBFA2T2 (CBFA2/RUNX1 partner transcriptional co-repressor 2)
- FSTL1 (follistatin like 1)
- TRAM1 (translocation associated membrane protein 1)
- MARCHF6 (membrane associated ring-CH-type finger 6)
- NUFIP2 (nuclear FMR1 interacting protein 2)
- MAP4 (microtubule associated protein 4)
- ZBTB20 (zinc finger and BTB domain containing 20)
- COPB1 (coat protein complex I subunit beta 1)
- PABPC1 (poly(A) binding protein cytoplasmic 1)
- SBF2 (SET binding factor 2)
- GNAS (GNAS complex locus)
- PHLDB2 (pleckstrin homology like domain family B member 2)
- SULF1 (sulfatase 1)
- DPYD (dihydropyrimidine dehydrogenase)
- HNRNPK (heterogeneous nuclear ribonucleoprotein K)
- HLA-A (major histocompatibility complex, class I, A)
- TUBA1B (tubulin alpha 1b)
- SOD2 (superoxide dismutase 2)
- SENP5 (SUMO specific peptidase 5)
- IFI6 (interferon alpha inducible protein 6)
- F3 (coagulation factor III, tissue factor)
- ZXDC (ZXD family zinc finger C)
- UGGT2 (UDP-glucose glycoprotein glucosyltransferase 2)
- TPT1 (tumor protein, translationally-controlled 1)
- UFM1 (ubiquitin fold modifier 1)
- TNS3 (tensin 3)
- UBE2V1 (ubiquitin conjugating enzyme E2 V1)
- SQSTM1 (sequestosome 1)
- RPS6KC1 (ribosomal protein S6 kinase C1)
- CD99 (CD99 molecule (Xg blood group))
- RICTOR (RPTOR independent companion of MTOR complex 2)
- SETD5 (SET domain containing 5)
- SAMD12 (sterile alpha motif domain containing 12)
- RHEB (Ras homolog, mTORC1 binding)
- ZFAND3 (zinc finger AN1-type containing 3)
- MARCKS (myristoylated alanine rich protein kinase C substrate)
- RABGEF1 (RAB guanine nucleotide exchange factor 1)
- NUP98 (nucleoporin 98 and 96 precursor)
- MARCHF7 (membrane associated ring-CH-type finger 7)
- TAS2R14 (taste 2 receptor member 14)
- RPL27A (ribosomal protein L27a)
- TFPI (tissue factor pathway inhibitor)
- TPX2 (TPX2 microtubule nucleation factor)
- CAPZA1 (capping actin protein of muscle Z-line subunit alpha 1)
- SCD (stearoyl-CoA desaturase)
- ANKHD1 (ankyrin repeat and KH domain containing 1)
- ZMYM2 (zinc finger MYM-type containing 2)
- NKTR (natural killer cell triggering receptor)
- NUP153 (nucleoporin 153)
- OSMR (oncostatin M receptor)
- PPME1 (protein phosphatase methylesterase 1)
- TENM3 (teneurin transmembrane protein 3)
- FAM193A (family with sequence similarity 193 member A)
- PTK2 (protein tyrosine kinase 2)
- SEC31A (SEC31 homolog A, COPII component)
- RAB7A (RAB7A, member RAS oncogene family)
- TENT4A (terminal nucleotidyltransferase 4A)
- PDE1C (phosphodiesterase 1C)
- ZCCHC7 (zinc finger CCHC-type containing 7)
- MAP4K5 (mitogen-activated protein kinase kinase kinase kinase 5)
- RPS23 (ribosomal protein S23)
- VCL (vinculin)

Gene set: Fluvoxamine (maleate)_J82
Fluvoxamine (maleate) perturbation in J82 cell line (Tahoe Therapeutics)
